ERBB3
Homo sapiens, Harmonizome dataset LINCS L1000 CMAP CRISPR Knockout Consensus Signatures

erb-b2 receptor tyrosine kinase 3. This gene encodes a member of the epidermal growth factor receptor (EGFR) family of receptor tyrosine kinases. This membrane-bound protein has a neuregulin binding domain but not an active kinase domain. It therefore can bind this ligand but not convey the signal into the cell through protein phosphorylation. However, it does form heterodimers with other EGF receptor family members which do have kinase activity. Heterodimerization leads to the activation of pathways which lead to cell proliferation or differentiation. Amplification of this gene and/or overexpression of its protein have been reported in numerous cancers, including prostate, bladder, and breast tumors. Alternate transcriptional splice variants encoding different isoforms have been characterized. One isoform lacks the intermembrane region and is secreted outside the cell. This form acts to modulate the activity of the membrane-bound form. Additional splice variants have also been reported, but they have not been thoroughly characterized. [provided by RefSeq, Jul 2008] (NCBI Entrez Gene Database, 2065)

Link: https://ncbi.nlm.nih.gov/gene/2065
Set type: gene perturbation
Association: gene-gene associations by differential expression of gene A following perturbation of gene B
Measurement: gene expression by L1000 assay

Increased expression (249):
SIRT3, MAGEA3, ID3, TIMM22, SPRR3, ADM, KRT5, CRABP1, SNX11, TM4SF1, ID1, MMP10, TNNT1, CHEK1, IKBKE, ARID4A, SPRR1B, DHRS2, TNNC1, KRT13, PAK1, MAGEA12, APOBEC3B, HEY1, ADGRE1,
S100A7, MAGEA1, PPBP, PBX3, TENT5A, GJA1, NES, SPRR1A, BMP2, BCAT1, MEIS1, E2F2, TAF9B, NLRP2, ANXA1, TRIM29, CGA, KRT6A, PDE8B, TUBB6, GLUL, PITX3, CREB3L1, REEP1, NDC1,
PI3, SPINK5, NEBL, TAGLN2, POR, HOXB7, GGH, CD59, EIF5, SMAD3, GNAS, SORBS3, IPO7, GARS1, USP46, ADAM10, MSX1, TIMP2, GOLT1B, ASS1, FOXG1, F2RL1, TMPRSS4, PRSS21, OXTR,
GAL, SRPX2, PTHLH, QPRT, NTRK2, AP1S1, MYOF, KLF3, FXYD5, SLC7A11, CTSB, OLFML2A, EIF2S3, CASP2, DKK1, COG7, LTBP1, SLPI, RFTN1, FOLR1, GNA13, BMP7, IGF2BP3, TYRP1, PEG10,
BAALC, STATH, HSPD1, LRRC17, DLST, RAD23B, TCIM, ECM1, S100A2, LYPD3, KLF4, S100A10, AK1, FCGBP, AUTS2, DNM1L, SFN, LRRN3, LOXL2, DUOX2, MAT2B, SYNGR3, NSDHL, GAP43, WASF2,
ALDH3B2, FGFR3, ABCG2, MBD2, PCSK1, PSMD4, ABI2, ACOT9, TPBG, UQCRC2, PRDX1, HSPA5, PLA2G10, NMD3, KRT6B, EDN3, ZFP36L2, PRDX6, MKNK2, LGALSL, SLC12A2, AURKB, GRK5, DTNA, KRT17,
SWAP70, TFDP2, EPB41L4B, MVP, LCP1, TEAD4, DAZAP2, SCO2, NOLC1, NTS, LMNB1, VWF, CNTN1, NXPE4, DLK1, ZNF652, PER1, SLN, FAM107A, MARCHF6, NRIP3, MRC2, MSLN, PRKAA1, IFRD2,
NFKB2, CRABP2, ZNF750, MAP7, SLC22A4, DSC2, SGCE, CETN2, C3orf52, RDX, GTF2I, ATF3, TREM1, SMR3B, MAP4K4, IGFBP2, SPRR2B, AREG, PDZD2, SAT1, PIAS2, CLTB, VPS72, KLF6, COL4A6,
FKBP5, AKIP1, SYNC, LGALS14, GINS4, APLP2, MYL1, TP63, SRR, BRD3OS, TSPAN5, PSMD5, FBN2, EIF4EBP1, LRP2, HMGCS2, SP100, NPTX2, EXOC5, DUOX1, U2AF1, TMEM45A, LINC00623, PMP2, VIPR1,
KLF5, PFKP, CBX1, OPHN1, TRMT2B, ETFB, MCL1, SOX11, PSCA, HSPB1, APH1A, SH3TC1, EYA4, DENND2B, CLIC3, ODAM, DSG3, CTSZ, LAGE3, ACTG2, PDPN, SMARCE1, CGGBP1, PRKCA

Decreased expression (249):
AMIGO2, TOX3, CCL19, DEGS1, CASP10, ADH1B, CYP1B1, ERBB3, IGF1, SFRP4, GZMA, MGP, MAF, AZGP1, TRIB2, LSM5, SMAD7, QPCT, PTGIS, ADIRF, GZMK, LCN2, APOD, LGR5, NT5E,
CST7, CCR2, CCDC92, ENPP2, ID4, ZNF586, CXCL9, NKG7, TLR4, BCHE, SLAMF7, CXCL12, PTGDS, ACSL1, SERPINF1, IPO13, RARRES2, ZBTB20, PLN, CXCL1, TBC1D9, APMAP, SCD, TGFA, CANT1,
COL14A1, SPON2, G0S2, SFRP1, RBM47, ALDH2, CHRDL1, DKFZP586I1420, REG1A, TARP, ZDHHC6, DDAH1, OLFM4, CCL2, GRB14, FRZB, ZKSCAN1, XCL1, PLAAT3, GPNMB, EDRF1, DCN, RNASE1, S100A12, BPHL,
SLC19A2, GZMB, ITGAE, GUCY1A1, AKR1C3, FXYD2, SERINC5, TM7SF2, PLA2G7, PLA1A, PLAAT4, EVI2A, MMP9, CYBB, JCHAIN, AVL9, KLRK1, FCGR2B, RARRES1, IGFBP5, MYO5C, RAPSN, GOLGA8H, TSPAN8, FRMD4B,
ASPN, MAMLD1, ATP6V1D, PRP4K, TGM2, ABCA8, AOC3, ZNF91, SEMA3C, PLIN1, PPP1R1A, FAM8A1, SERPINE2, MGAT2, AMOTL2, C7, FCER1G, CEP15, EPCAM, ALDH1A3, TCF15, TSPYL5, CILP, MNDA, SLC37A4,
RBPJ, RNF144A, PLEK, EPB41L3, JMJD6, CARMIL1, PTGER4, ANPEP, PLXNC1, ST6GAL1, MBL2, ELAVL3, LPAR6, RAMP1, LUM, GAS6, OSBPL8, FBLN1, FIS1, FCGR2A, TARBP1, LSR, TENT5C, LAT2, C2,
CYFIP2, GSAP, COX7A1, DUSP5, KCTD12, CHMP6, POU2AF1, LTB, CCND2, CYP11B2, WASHC4, LONP2, CCR1, ISCU, CYB5A, ERBB4, FGL2, CCL8, LST1, MARCHF8, VCAM1, FBLN2, TMEM14B, NR3C1, ADAMDEC1,
ALDH4A1, ARHGEF10, DSE, SPINT2, MPDZ, TSPAN13, SYNE1, TBC1D4, ACSM3, FABP4, MZB1, CD2, RALGAPA1, LIMCH1, RFC5, GLS, CCL13, UBR2, HOXC6, ECM2, GREM1, RAB38, NFIB, RNH1, CFH,
TIMP3, CFI, LYZ, CSAD, MS4A6A, MYRF, BLNK, P4HB, ZNF443, CCL20, PTGER3, ADIPOQ, KMO, MYO1D, ITGA4, PROM1, PDE9A, RHOB, RNF167, SPRY1, CFB, WASL, GZMH, CHD9, TPD52,
EHD3, UPF3A, POLG2, KLK6, NQO2, KHK, PKD2, ZMIZ2, TSC22D4, CLDN4, ITGAM, RTN3, BPI, ZSCAN18, KLRB1, CEL, CTSH, LARP4, LGALS2, PLPPR1, TP53I11, CSF2RB, TMT1A, CD8A
